Gene list: LJP005 MDAMB231 3H-roscovitine-10
Species: Homo sapiens
Database: Enrichr library LINCS L1000 Chem Pert
Set type: genes differentially expressed after treatment with a drug or compound
Resource: https://clue.io/

Up-regulated or higher (37):
ACP5, AEBP1, AGL, BACE2, CA12, CD24, CDH1, CDH2, COL1A2, CXCL8, DNTT, EFNA1, ERP29, ESR1, FLNB, HACD3, IFI16, IFITM1, KRT18, LAPTM4B, LAPTM5, LSM5, NFKBIA, PECAM1, PRKCH,
RETREG1, RPL31, SCGB2A2, SERPINE2, SPARC, TAL1, TIPARP, TLE2, TNFAIP3, TSPAN13, VWF, ZNF91

Down-regulated or lower (48):
- DPT (dermatopontin)
- QKI (QKI, KH domain containing RNA binding)
- DICER1 (dicer 1, ribonuclease III)
- EIF5 (eukaryotic translation initiation factor 5)
- CYP1B1 (cytochrome P450 family 1 subfamily B member 1)
- MEIS1 (Meis homeobox 1)
- KLF4 (KLF transcription factor 4)
- DKK1 (dickkopf Wnt signaling pathway inhibitor 1)
- SNX11 (sorting nexin 11)
- ENPP4 (ectonucleotide pyrophosphatase/phosphodiesterase 4)
- RHOB (ras homolog family member B)
- GCH1 (GTP cyclohydrolase 1)
- SGMS1 (sphingomyelin synthase 1)
- SAP30 (Sin3A associated protein 30)
- CLU (clusterin)
- FOXO3 (forkhead box O3)
- CADM1 (cell adhesion molecule 1)
- SFN (stratifin)
- PRSS2 (serine protease 2)
- ADRB2 (adrenoceptor beta 2)
- ANXA3 (annexin A3)
- FAM117A (family with sequence similarity 117 member A)
- PRUNE2 (prune homolog 2 with BCH domain)
- CST3 (cystatin C)
- HTATIP2 (HIV-1 Tat interactive protein 2)
- CHN1 (chimerin 1)
- PPP3CA (protein phosphatase 3 catalytic subunit alpha)
- KAZN (kazrin, periplakin interacting protein)
- BMP4 (bone morphogenetic protein 4)
- TCN1 (transcobalamin 1)
- MYBL1 (MYB proto-oncogene like 1)
- CP (ceruloplasmin)
- SCG5 (secretogranin V)
- NAV2 (neuron navigator 2)
- JUN (Jun proto-oncogene, AP-1 transcription factor subunit)
- JAG1 (jagged canonical Notch ligand 1)
- HMGCR (3-hydroxy-3-methylglutaryl-CoA reductase)
- TLR4 (toll like receptor 4)
- PTPRZ1 (protein tyrosine phosphatase receptor type Z1)
- ATP1A2 (ATPase Na+/K+ transporting subunit alpha 2)
- KIAA0513 (KIAA0513)
- NUP62 (nucleoporin 62)
- CITED2 (Cbp/p300 interacting transactivator with ED-rich tail 2)
- AHR (aryl hydrocarbon receptor)
- NPY (neuropeptide Y)
- MUC5AC (mucin 5AC, oligomeric mucus/gel-forming)
- DNAJB1 (DnaJ heat shock protein family (Hsp40) member B1)
- SRSF7 (serine and arginine rich splicing factor 7)
